Organism: Homo sapiens
Source: Enrichr library L1000 Kinase and GPCR Perturbations
Set type: genes differentially expressed after knockdown, knockout, mutation or overexpression of the named gene
Resource: https://clue.io/

Up-regulated or higher (300):
ABCC6, ABHD14A, ACHE, ACSL4, ACSM5, ACTB, ACTR8, ADCY2, ADRB1, AGPAT3, ALDH3B1, ALX4, AMZ2, ANKMY1, AP3B1, APOE, AQP9, ARHGAP26, ARHGEF15, ARL2BP, ASCL2, ATG14, ATG7, ATP2B3, ATP5F1A,
ATP5MC3, ATP6V1G1, ATXN1, AZGP1P1, B9D1, BAIAP3, BBS7, BCL2, BNIP1, BRD7, BTK, C11orf71, C1orf115, C4BPB, CA6, CACNA1I, CACNA1S, CACNB1, CAPN10, CAPZB, CASP2, CAT, CCDC57, CCHCR1, CCT8,
CCT8L2, CD1B, CD1D, CD226, CD244, CDC37, CDK16, CEMP1, CEP350, CEP43, CFAP46, CFI, CFP, CHMP7, CHRD, CIDEB, CILK1, CLOCK, CNGB1, COL4A4, COQ7, CPLANE2, CPNE1, CR1, CRACDL,
CREG1, CRELD1, CRYBA2, CST5, CYP19A1, DBH, DBP, DHX58, DLGAP1, DNAAF1, DNAI1, DNAI4, DNMT3L, DRG1, DUS2, DVL2, DYNC1LI1, EDEM2, ENPP1, EPB41L2, ERCC2, F2RL2, F7, FAIM2, FAM120A,
FARP2, FBXO38, FLJ20712, FLOT2, FN3K, FSTL4, FYN, FZD8, GARRE1, GATB, GCM1, GFRA3, GOLGB1, GOT1, GPX3, GRM2, GSTA3, GUF1, GVINP1, H3-4, H4C7, HAAO, HAO2, HCK, HERC4,
HES1, HIF1AN, HLA-DOA, HNRNPF, HOXA5, HOXB1, HS6ST1, HSF2BP, HTR7, HTR7P1, ICAM5, ICOSLG, IDUA, IL12RB1, IL18R1, IL23A, IMPDH2, INSL6, ISOC2, ITGAL, ITSN1, KCNJ5, KCNK15, KCNMA1, KCTD20,
KERA, KIZ, KLF12, KLF13, KPNB1, LCMT2, LDLR, LILRP2, LIPA, LLPH, LMAN1L, LOC100287590, LOC729164, LPO, LRRC3, LYRM1, LZTFL1, MACROH2A1, MAP2K7, MAPK4, MAPK8IP1, MBD1, MBOAT7, MC1R, MCM3AP-AS1,
MGAT1, MINPP1, MLH1, MRM3, MRPS15, MSL3, MTIF2, MTNR1B, MTTP, MUC7, MUSK, MYH13, NAT9, NCK1, NDOR1, NFKB2, NOSIP, NPR3, NSA2, NUCLEOLIN, OGFR, OLFM1, OPRD1, OTOF, P4HB,
PAX1, PAX3, PCDHGA11, PCDHGA3, PCYT2, PDCD1LG2, PDE5A, PELO, PFKFB1, PGC, PIGO, PIK3R2, PIWIL2, PJA2, PKNOX2, PLSCR1, POM121L2, POT1, PPARA, PRDM11, PRY, PSMD6, PTCD2, PYCR3, QPRT,
RAPSN, RARA, RASA3, RBBP9, RBM15B, RBMXL2, RDH16, RELN, RFX1, RGS14, RHEB, RNF25, RPL15, RPL24, RPL6, RPS27A, SARAF, SARDH, SBF1, SCML1, SCNN1A, SDC4, SEC31A, SEPTIN2, SFRP5,
SIGLEC8, SIRT5, SLC12A4, SLC2A8, SLC35F6, SLC49A3, SLC6A15, SNAP23, SNAPC3, SNX1, SPAG11A, SPATS2L, SPEF1, SRR, SRSF1, ST7, ST8SIA1, STXBP1, SYMPK, SZRD1, TAF1, TEKT2, TEX12, THOC2, TLX3,
TMED7, TMEM39A, TNFSF12, TOM1L2, TOP3B, TRADD, TREX2, TRIM66, TRMT9B, TSEN34, TSNAXIP1, TTC12, TTC38, ULBP1, USP53, VNN3P, WASHC3, WDR25, WIPI1, XPNPEP3, XYLB, ZBTB14, ZNF197, ZNF446, ZNF79

Down-regulated or lower (300):
PEX1, CNIH3, TENM1, SH3TC2, IFNA5, AFF2, ATAD5, NRXN1, PAK2, APPL2, LAT2, FBXW4P1, SF3A3, ENOSF1, RPS18, GLO1, HNRNPAB, GRWD1, SMPDL3B, ZNF3, FPR1, STEAP1B, EMX1, TUBGCP4, SNX29,
LCK, MRTFB, PTTG1, ADCY1, HIVEP3, MPL, LOC441601, ZNF771, RPL41, DLGAP5, CACNA1H, DNTT, SFT2D2, KLHL3, ZNF33B, NHERF4, LRRC37BP1, PKMYT1, MTA1, ASMT, EIF3J, UBR5, PRPSAP2, FRMD1, CNGA1,
NECTIN1, NPLOC4, MEGF6, DLEU1, KLRD1, PEAK1, HROB, RHOT1, TIMM8A, THUMPD2, TRD, TRMT61A, GLRA1, PLEKHA8P1, TCP10L3, PUM3, RPL27, CEACAM6, LOC145678, ATP6V1G2, SNAI2, SALL1, TRPM3, ASIC1, NUDT15,
KCNK10, G3BP1, DPY19L1, PHF2, TIMM10B, MAGEA11, KLHDC4, RPL21, FOCAD, KLHL1, KIAA1614, PRORP, NXPH3, RAD54L2, RPS15A, PPARD, MAGEC3, BLM, PSMA1, DLEU2, HCRTR1, KCTD2, BORA, AOC2, TUBA1B,
SLC25A44, ADAM20, SLC66A1, ACAD10, RPS13, SMARCA5, ZNF263, GJB4, SLC25A13, PLCXD1, ZNF286A, ABI2, OSBPL10, GRK2, RUFY3, CNR2, STAT5B, SDC1, ENOPH1, DOCK6, UNKL, EEF1A1, SNTB2, MRM1, MRPS22,
RPS4X, TNK1, TAF2, KCNA5, LRRC14, CENPI, PTPN9, SPEG, NTRK3, CHRNG, FLCN, EFCC1, RPS23, LRRN2, NRP1, MMP8, LOC100506469, RPL18, DMAC2, GDF15, TET3, VEGFC, MPP3, DPY19L1P1, SYN3,
IL26, CFTR, HSPA12A, CD47, WDR18, ADAM11, ENTR1, KANSL2, SCN3A, RPLP0, TRIM9, PCDHA9, KCNA4, TMEM94, CCDC134, SRCAP, CUL4A, ZBP1, SPG21, TJAP1, CORO7, TFRC, PRKG2, GLRX2, ZNF484,
NPAS3, FKBP6, POLA1, DDX46, PAICS, TRIB1, AP3S2, ECM2, RXRA, PIP4K2A, TSR2, USP34, SEC61A2, KRT23, LOC399491, SUZ12P1, BMP8A, NEDD4, MAP6D1, DDR1, TRMT1, TAF5L, FAT1, WWOX, HTR6,
RNF7, ICE2, ERCC3, ELMO3, ENTPD6, DOP1B, GPSM3, FBXO42, COIL, GTPBP1, RTCA, CDC50B, TMEM50A, EMC3, GUSBP11, DR1, PSMA7, POLE, BRD1, FAM168A, LMNB2, CDC37L1, RBM34, ZNF550, RNH1,
MRPS10, HAPLN1, SPTB, TBL1XR1, ZBED4, CEBPZ, NCR1, EIF3K, DNAJC8, CCDC7, PLEKHM2, FBXW11, CDH10, FAM76A, KIF15, DCAF15, GDAP1L1, AURKA, HS3ST1, MICOS10P1, MNDA, MTMR9, RND3, FAAP100, AAGAB,
IGLV6-57, GRIP2, RPL39, PPIP5K1, MYT1, ASIC4, DICER1, ADGRL1, NCF1C, OPRM1, HIRA, TBX19, POU5F1B, SGMS1, LINC01711, ZNF783, CCDC9, ZMYND11, LRP8, EIF6, SLC14A2, NLE1, YEATS2, ANAPC15, NAA16,
ZFP37, NUP153, REEP2, ATAD3A, MAP4K2, ITPKA, PCBP3, FLJ13224, PARD3, DDOST, EXOSC2, KCNH1, VGLL4, PTGIR, RHBDF1, INTS7, CRYBG2, VDAC2, CTSK, RPL35A, POLR2I, B3GAT1, UBIAD1, B3GNT3, CABP2

Gene set: MST1R knockdown 96h HEPG2
